# Cilastatin

Organism: Homo sapiens
Source: Enrichr library LINCS L1000 Chem Pert Consensus Sigs
Set type: genes differentially expressed after treatment with a drug or compound
Resource: https://maayanlab.cloud/sigcom-lincs/#/Download

Up-regulated or higher (246):
ADA2, AEBP1, AGPAT2, ALDH18A1, ALOX5, ANXA1, ANXA3, APBB2, APOD, ARHGAP29, ATF5, BAG1, BCS1L, BMP2, BOP1, BST2, BTBD3, CAB39, CASP1, CASP2, CAST, CCN2, CD320, CD9, CDA,
CDC42EP3, CDC45, CDCA4, CDK6, CGA, CILP, CLC, CLIC3, CLIC5, COL11A1, COL17A1, COL5A1, COL5A2, COLEC12, COMMD3, CPA4, CPS1, CPSF1, CREB1, CRELD2, CRTC3, CRYBG1, CSGALNACT1, CTPS1, CTSE,
CXADR, CXCL11, CXCL14, CYC1, CYP4B1, DEFA4, DGAT1, DHRS11, DNAJB1, DPYSL3, ECHS1, ECM1, EFNA1, EIF3F, EIF3K, ELK3, EMP1, EMP3, ENC1, EPB41L4B, EPS8L3, ERAP1, ETS2, FABP1, FABP4,
FANCI, FBLN1, FBN1, FBP1, FERMT1, FMR1, FOLR1, FST, FZD5, GAS1, GBP1, GNAI1, GOLM1, GPC3, GPNMB, GPRC5A, GRWD1, GSTP1, HBB, HEPH, HLA-C, HLA-F, HMG20B, HPGD, ID3,
ID4, IFI16, IFI35, IFI44L, IFIT1, IGF2BP3, IGHMBP2, IKZF1, IL2RG, IL7R, IRAK1, IRF1, JUP, KANK1, KIAA0753, KIF14, KLK10, KLK11, KLK8, KRT18, LAMA4, LAMP5, LEF1, LGALS3, LIPT1,
LRRC17, LYPD1, MAGEA3, MAGEA6, MAOA, MATN2, MDFIC, ME2, MECOM, MEIS1, MEIS2, MMP16, MPZL2, MRPS30, MSLN, MT1E, MT1F, MT1G, MT1H, MT1HL1, MT1X, MT2A, MX1, MX2, MYB,
MYOF, NAV2, NAV3, NDUFB3, NEBL, NGRN, NID2, NME4, NMT2, NMU, NOLC1, NOTCH2, NQO1, NR2F1, NREP, NUP85, OAS1, OPHN1, ORC1, OXTR, PAICS, PCDH9, PDCD4, PDGFRL, PF4,
PFKFB3, PHF10, PIM1, PLBD1, PLEKHM1, PLSCR3, POLR3K, PPDPF, PRDX4, PRMT2, PSMB8, PTGS1, PTPRN2, PUF60, RALB, RGS10, RIN2, RNASE3, RPP38, RPS4Y1, RPS5, RRP8, RSAD2, S100A6, SCEL,
SCO2, SEMA3A, SERHL2, SERPINB2, SET, SFRP1, SLC16A5, SLC25A15, SLIT2, SMAD3, SMYD3, SNRNP25, SORD, SPAG16, SPARC, SPR, SUCLG2, SVIL, TCF21, TCF3, TCTN2, TENT5A, TGFB2, TIAM1, TM4SF1,
TMED3, TMEM126B, TMEM243, TMEM9B, TMPRSS3, TPM2, TPO, TPSAB1, TPSB2, TSPAN8, TXNDC9, UBAP2, UGP2, UXS1, VILL, VPS28, VRK2, WT1, XRCC5, ZFP36L2, ZNF16

Down-regulated or lower (243):
CEBPB, PMM2, OSBPL10, SIAH2, PSMD2, SNAI2, CCNB1IP1, PCSK1, NDRG4, RBPJ, SLC38A2, CYP1B1, KRT14, REEP1, MMP10, ARG2, COL6A2, MAGED1, ASS1, PTHLH, SQLE, TCEAL9, RDH11, DCLK1, TBL1X,
SUCO, JMJD6, ALCAM, SHMT2, TARP, DPYSL2, S100P, CLCN4, CLIC4, KRT13, FAM131A, TES, LYPD3, WDR7, KMO, PRKACB, GADD45A, RARRES1, RCAN2, PENK, ARPP19, COX7A1, SPATS2, FADS2, SERPINB9,
SOCS1, MSMO1, SEC14L1, MUC5B, GRB14, UBXN7, STS, ZNF91, COXFA4L2, PKM, DNAJC6, ATP2B1, PNMA2, SLC7A5, SRC, SEC62, DKK1, XPOT, EIF2AK3, ZC3H12A, SERPINI1, ZFAND5, RAPGEF5, TFRC, ISCU,
NPTX2, PDZK1IP1, RNF167, DDIT4, MAF, CXCL6, LPCAT1, RAB11FIP3, SGK1, PODXL, CHAC1, TMEM47, PGF, PTGDS, TOX3, SCAND1, CD40, SLC1A1, TGM2, CACNA1A, RAP2A, GEM, SERPINA1, DDIT3, BSDC1,
SORBS2, NCDN, ENPP1, LARP6, WASF1, ZMAT3, HOXC6, STC2, GSTA1, IGFBP4, HSPH1, MAN1A1, HMOX1, MMP9, SPRY4, LIMA1, TSPYL2, VASP, XYLT1, ARMCX6, FBXO11, ZNF165, HSPA13, CAP1, ACAT2,
WWOX, HSPA5, NEU1, HMBOX1, RAD23B, ANXA6, HSPB8, BCL6, WASL, FXR1, ZMYM2, PEA15, GDF15, BHMT2, LAPTM4B, SLC33A1, PHTF2, TSPAN13, MTMR6, SYNE1, FRZB, HMGCS1, NEFM, G6PD, PTPN13,
ZBTB10, COCH, PROM1, JUND, CLSTN3, GSR, RHOB, SELENOP, DNAJC12, MAP7, MMP1, SLC6A14, RAB29, MS4A1, SERPINB4, CANT1, SCD, BEX3, CAPN6, GNAS, GUCY1A1, HERPUD1, SC5D, MCOLN1, SV2C,
VCAM1, GNAQ, KCND3, MFAP3L, TFF1, CA12, HSPA8, CA2, CHI3L1, PHGDH, CHGB, SLC17A3, INSIG1, CHI3L2, ACTN1, ATP6V1B2, CXCL13, RETREG1, NNMT, UGCG, TSC22D1, PTGES, EZR, KRT23, NFATC3,
SERPINB5, SLC39A8, CRK, S100A7, ENPP2, DAAM1, ADAMTS5, TPP1, UFM1, TRAF5, ABCC5, TRIB3, CYFIP2, ATP6V1D, PLXND1, TSPYL5, PPM1H, CLDN10, AVL9, FUT8, CYP26B1, RUNX3, AHR, ANKRD10, CD8A,
CXCL12, ARMCX1, SERINC1, MSX1, TSC22D2, TUBA1A, SEL1L3, FBXL12, MMP7, ARMCX3, CORO1C, PRUNE2, SDCBP, ADCY2, BCL2L1, STAP1, KLHL24, ADGRG2
